Set: CITCO HepaRG-hCAR-KO GSE71446
Species: Homo sapiens
Database: Enrichr library RNA-Seq Disease Gene and Drug Signatures from GEO
Study: GSE71446
Set type: genes differentially expressed between conditions of a GEO RNA-seq study
Resource: http://www.ncbi.nlm.nih.gov/geo/

Up-regulated or higher (496):
NABP1, RGPD6, PSMB4, MDM2, C6, EEF1A1, MORF4L2, ALS2CL, RPL31, HSPA8, UQCRB, RPS8, SNRNP70, SETX, ARF4, NUCKS1, CCDC144A, MT-ND1, NPR3, FAS, CYP3A5, HSD17B4, C9, UGT2B4, PDIA6,
HMGCS1, FAT1, GPX3, ANKHD1-EIF4EBP3, RAN, KMT2D, PON1, IGFBP4, ADH1B, ATP5PB, AKR1C2, RPL12, CHD8, IDH1, S100A2, BST2, CKAP5, RPLP0, RPL35A, ANKRD28, RPL26, AKR1C3, RPSA, XPO1, GAGE1,
HSPD1, CDC42EP3, AC096949, RPL17-C18orf32, HP, MT-ND2, APOB, PTMA, GANAB, CCDC14, DYNLL1, HNRNPH1, GALNT10, RPS3, AHCYL1, ABCC3, RPS15A, OGT, PIK3C2A, SLX1A, CYP4F3, EDA2R, SF3B1, XRCC5, NBPF19,
HMGCR, RPL13, CALR, AOX1, ILF3, SERF2, PLEKHB2, HADHA, LPP, MT-CYB, S100A9, DDX5, FABP1, GPX2, PABPC1, EWSR1, PRKDC, RPL15, VCP, RPL27A, COL12A1, SEC61A1, NKTR, TAGLN2, MT-CO2,
AP1G1, PRR13, GHITM, SON, EIF4EBP2, RRM2B, SKIC3, SERPINA3, DNAJC10, RPL18, CYP4A11, SCAF11, GOLGB1, FUS, TUBA1B, ZKSCAN1, DHX9, EI24, CCN1, VCAN, SLC22A7, HSPH1, COL27A1, RPN1, RNF213,
RPL37A, FGL1, BLVRB, RPL37, ZMIZ1, SFPQ, CALM3, HSPE1, HRG, MYOF, COPB2, RPS17, PDIA3, UQCRC1, DLD, RPL7, SMG1, CCT5, SMC1A, UBE2V1, SRSF1, EPS8L2, TASOR, PRC1, RBM39,
KIAA0930, RPL9P8, YWHAE, FGB, MT-ND6, RPL14, ITIH2, RPS11, FTH1, MAT2A, RPL41, DCN, RPS19, TXNDC5, POR, EEF1G, RPS24, PLK2, CSE1L, RPS3A, ATP5MF, DEPTOR, CD59, TGFBI, GSTA1,
HMGN1, CDKN1A, RPS10, RPS2, EIF3E, PLG, PROS1, APOA2, CYP3A7, PTGES3, MAT1A, CRP, HLA-B, HNRNPC, SPINK1, C1S, PRDX1, ACADVL, RPS13, RPL23, DHFR, SMC4, RPL7A, RPL4, PTGR1,
ITGB1, RP4-608O15, CFL1, PFN1, RPL36A, SLC20A1, FADS1, SHC1, CCDC88A, AGT, RPL30, UBXN4, MT-ND4L, TUBA1C, HNRNPL, SDF4, ASPH, MT-ND4, RNF167, SLC26A2, GGT5, SERPING1, ATAD2, CENPF, RPL3,
EIF6, PRRC2C, HNF4A, MTRNR2L1, IMPDH2, RPAP2, VSTM2L, DBI, ZBTB20, HNRNPA3, CCN2, MT2A, HUWE1, NPM1, RPL29, ITIH4, ALDH3A1, EPHX1, DSTN, F2R, CREB3L3, ARPC3, HMGCS2, CFH, BIRC3,
UGT1A1, TMEM176B, RPS25, DDX3X, LY6E, TUBB4B, CANX, ZNF207, MT-ATP6, CYP2C19, HMGB1, CYB5A, KDELR1, RPS14, LRRK1, TRIP12, CP, MT-ND5, TMED2, NBPF14, SULT1B1, CLTC, PPIB, CYP4F11, B2M,
HSPA5, RPL11, SLC38A4, CYP1B1, VEGFA, IARS2, RPL36, DDX39B, RPL10, RPS15, TMEM97, TOMM7, CALU, TM9SF3, COX4I1, HSD17B6, CES1, TOP2A, UGT1A6, HPX, PTMS, TXNRD1, RPS23, CTSZ, HMGN2,
C5, MTRNR2L6, TP53INP1, HSP90B1, CYP2C9, CTSL, RPL32, TSC22D3, STT3B, PSMA1, MT-ND3, PRDX6, AP2B1, NCOR1, HNRNPDL, GC, SLC47A2, DST, BAX, RPS4X, RPS7, HSPA9, GALNT2, DDX17, MCL1,
CALM2, KIAA1328, EIF2S3, STMN1, EVC, TIMP1, ANKRD52, FAM47E-STBD1, CCT7, SERPINA1, HNRNPH3, KNTC1, CDK1, COXFA4, CHI3L1, APCS, RBMX, CYP1A1, TUBB, AKR1C1, ANAPC5, FGG, RAD21, VMP1, CST3,
RPS16, MKI67, CPD, SRRM2, MYL6, SOD1, CBX3, BTF3, TPT1, COL18A1, ATP2A2, HNRNPU, HNRNPA1, RACK1, PPP1CC, RPL13A, G6PD, HNRNPA2B1, RPL21, PPIA, GAPDH, BX004987, RPS27A, RP11-572P18, TXN,
HSP90AB1, RPL10A, SET, SEL1L, RPL6, KDELR2, SP1, IPO7, TPX2, ALDH1A1, NME2, PGD, BTAF1, HPD, APOC1, PRPF8, H2AZ2, RPL19, MT-CO3, ENTPD5, EIF4A1, HSP90AA1, MAZ, MT-CO1, TMBIM6,
BIRC6, TYMS, XRCC6, RPL17, TSKU, NUCLEOLIN, PAPOLA, RCN1, MORF4L1, ALPP, SEC31A, ANXA8, GAGE12D, NONO, AKR1B10, NAMPT, MLXIPL, COX6A1, APOH, CFHR1, PON2, RPL5, DNAJA1, EEF1B2, ADH1A,
TMSB10, TRIM28, GAGE2A, PSAT1, EIF4G2, ACIN1, MATR3, RPS29, NPC2, ATP5F1B, CHCHD2, HYOU1, CFI, RPL23A, UBR4, RRM2, RPS18, HDLBP, ROS1, TKT, MCFD2, FGA, NFE2L2, HIPK2, ANXA2,
PSMD2, CNOT1, FTL, TNPO1, RPL18A, UBB, TM4SF1, ANLN, ACAT1, RBM3, TMEM106C, RPS20, IARS1, RPS27, TPR, PAICS, RPL8, KPNB1, SIGMAR1, HDGF, IFNGR1, RPS12, CDC42BPA, DDOST, SRSF11,
BLTP1, NOTCH2, UGT1A9, CYP2C8, CLMP, YWHAQ, SULT2A1, PRRC2A, MGST1, ORM1, GOLGA4, GPAM, IL6ST, ALDH3A2, GAGE12C, HNRNPK, COX7B, RPN2, LRPPRC, PDE4DIP, RPS6

Down-regulated or lower (497):
ABAT, ABHD2, ABI3BP, ABL1, ABLIM1, ABLIM2, AC010970, ACAA2, ACACA, ACLY, ACSL1, ACSL4, ACSS2, ACTB, ACTG1, ACTN1, ACTN4, ADCY8, ADD1, ADM, ADSS1, AFG3L2, AFMID, AGPAT2, AGPAT3,
AGRN, AHNAK, AHNAK2, AHSG, AIMP2, AK4, AKAP12, ALDOA, ALDOB, ALKBH5, AMBP, AMOTL2, AMPH, ANG, ANGPTL4, ANKHD1, ANPEP, ANXA4, AP003419, APMAP, APOA4, APOA5, APOC3, APOE, ARHGEF18,
ARL6IP5, ARPC1B, ASS1, ATP13A2, ATP1A1, ATP1B1, ATP6V0D1, BAG5, BNIP3, BPNT2, BRD3, BSG, C18orf32, C1orf198, C1orf226, C1QTNF1, C3, C4A, C4B, CA9, CADM3, CALD1, CAP1, CAPN2, CAPZB,
CAV1, CAV2, CAVIN1, CCND1, CCNY, CD9, CD99L2, CDC42BPB, CDCP1, CDHR2, CDK5RAP2, CERS2, CES2, CES3, CFB, CFHR2, CGNL1, CHMP1B, CIDEC, CITED2, CLDN1, CLEC3B, CLUH, CMPK1, CNN2,
CNOT12, COL8A1, CORO1C, CPED1, CPT1A, CRCP, CRIM1, CRKL, CSNK1G2, CSTB, CTBP1, CTIF, CTNNA1, CTSA, CTSB, CTSD, CUX2, CXCL13, CYFIP2, CYP4B1, CYP8B1, DAG1, DAP, DCAF7, DDIT4,
DEPP1, DHCR24, DHCR7, DHRS7, DHTKD1, DHX32, DIAPH1, DIPK2A, DKK1, DSP, DUSP1, DUSP23, DUSP3, DYSF, ECSIT, EEA1, EEF2, EFR3A, EFTUD2, EGFR, EGLN1, EGLN3, EHD2, EIF3A, ENO1,
EPAS1, EPB41L1, ERO1A, ERRFI1, ESRRA, ESYT1, ESYT2, ETNK2, ETS2, EXT1, EZR, F2, FAM13A, FASN, FBRSL1, FBXO2, FH, FKBP5, FLII, FLNA, FLNB, FMO3, FMO5, FN1, FOXO3,
FSTL1, FURIN, FZD4, G6PC1, GAA, GAGE12E, GAGE2E, GAS6, GATM, GBA3, GFRA1, GHR, GJA1, GJB2, GLG1, GLUD1, GLUL, GNA12, GNA13, GNAS, GOLPH3, GPC6, GPI, GPM6B, GPT,
GPX4, GRB10, GRB2, GSN, GTF2IP4, GYS1, H6PD, HAO2, HIGD1A, HILPDA, HMOX2, HPCAL1, HPGD, HPN, ICAM1, ID2, IGF1R, IGF2R, IGFBP1, IGFBP2, IGFBP3, IL32, IL6R, INF2, INHBB,
INSIG2, INSR, IRF6, IRS2, ITGA3, ITGA5, IVD, JPH2, JPT2, JUN, KANK1, KCNMA1, KDM2A, KDM4B, KHK, KIAA1191, KIF1C, KLF6, KLF9, KPNA6, KRT18, KRT19, KRT5, KRT8, LAMB2,
LAMP1, LAMP2, LAPTM4A, LDHA, LGALS3BP, LGALS8, LIMD1, LONP1, LPCAT1, LPIN2, LRG1, LRP1, LRP5, LRPAP1, LRRC41, LRRC8A, LRRFIP1, MAGED4B, MAOA, MAP1B, MAP2, MFGE8, MGAT4B, MGLL, MICAL3,
MKNK2, MME, MRFAP1, MRPS22, MSN, MTATP6P1, MTMR4, MTRNR2L10, MTRNR2L11, MTRNR2L12, MTRNR2L8, MUC13, MXI1, MYH14, MYH9, MYO1C, MYO1D, NACC2, NCOR2, NDRG1, NDUFV1, NEK6, NHERF1, NIBAN2, NR2F2,
NUCB1, NUMA1, NXPH4, OGDH, OPTN, P3H2, P4HA1, P4HB, PALLD, PALM2AKAP2, PAPSS2, PCDH7, PCGF5, PCSK6, PCYT1A, PDLIM1, PDLIM5, PDXK, PEDS1-UBE2V1, PEPD, PFKFB3, PFKFB4, PGAM1, PGK1, PGM1,
PHF3, PIAS2, PIK3R1, PIM3, PINK1, PITPNA, PKM, PLCD3, PLCXD3, PLD3, PLEC, PLEKHA2, PLEKHM2, PLIN2, PLIN4, PLOD1, PLOD2, PLXDC2, PLXNB2, PMEPA1, POFUT4, PPL, PPP1CB, PPP1R3B, PPP1R3C,
PRKCE, PROX1, PRPF6, PSAP, PSEN1, PTBP1, PTPN11, PTPRF, PTPRU, PTTG1IP, PYGL, RAB11FIP3, RAB6A, RAF1, RAP2A, RAPGEF1, RBP4, RDX, RFTN1, RGPD5, RHOB, RIPOR2, RNF24, RNF34, RP2,
RPAP1, RPS26, RPS6KA2, RRBP1, RREB1, SAA1, SAA2, SACK1H, SAV1, SBF1, SCARB1, SCD, SCP2, SDC1, SDC2, SDC4, SDHA, SELENOP, SELENOT, SERINC2, SERPINC1, SERPINE1, SH3D19, SHROOM3, SLC22A23,
SLC25A1, SLC25A24, SLC25A6, SLC2A1, SLC39A14, SLC40A1, SLC6A8, SLC7A2, SLX1B, SMAD2, SMIM11, SMN2, SMPD1, SNRPN, SNX10, SOD2, SORBS1, SORT1, SOX4, SPTAN1, SPTBN1, SPTSSA, SREBF1, SREBF2, SRSF9,
STAT3, STBD1, STEAP3, STOM, SULT1A4, SUPT6H, SYT7, TAT, TBC1D16, TBC1D2, TBC1D9B, TCF3, TENM2, TF, TFPI, TGFBR1, TGFBR2, TGM2, TIMP2, TKFC, TLE1, TLE5, TLN1, TM9SF1, TMCC1,
TMED7, TMEM248, TMEM59, TMEM64, TMSB4X, TMT1A, TMT1B, TNIP1, TNS1, TOR1AIP2, TP53I11, TP53INP2, TPM1, TRAM1, TRIM8, TRMT9B, TSPAN6, TSPYL1, TST, TTR, TTYH3, TUBA4A, TUBB2A, TYRO3, UBC,
UBE3C, UBN1, UGT3A1, UNC13D, UPK3BL1, URGCP, USP53, VDAC2, VGLL4, VKORC1, VTN, WDR1, WDR13, WDR45B, WWC1, YEATS2, YWHAB, ZFAND3, ZFP36L1, ZHX2, ZMYND8, ZNF395
